Set: CPC004 HA1E 24H-emetine-10.0
Species: Homo sapiens
Database: Enrichr library LINCS L1000 Chem Pert
Set type: genes differentially expressed after treatment with a drug or compound
Resource: https://clue.io/

Up-regulated or higher (189):
ABCA5, ACKR4, ACO2, ACOT13, ADO, AGA, AIP, AK2, AMDHD2, ANK2, ANKRD17, AOX1, AP2S1, APOC1, APOE, APOF, ARG2, ARL4A, ARL6IP4, ART3, ASAP3, ASGR2, ATP2B1, ATP6V1A, ATPAF2,
AURKA, B3GALNT1, BAHD1, BAX, BLTP1, BRCA2, BTN3A1, C11orf71, CA14, CA4, CASP6, CC2D2B, CCDC177, CCDC59, CCL25, CCND2, CD33, CD4, CD58, CDC6, CDK13, CENPF, CERS4, CGGBP1, CHORDC1,
CIAO3, CLN5, COBL, COL1A1, COQ8A, CPB2, CSTF2T, CUX1, CUX2, CXCL1, CXCR4, CYP4A11, DCAF4, DCT, DCTN5, DDAH2, DDB2, DDIT4, DDX54, DHCR7, DHX15, DHX16, DIPK1A, DKFZP434A062, DNAAF2,
DNASE1L2, DSN1, DYRK1B, EEF1D, EGF, EI24, EIF4EBP1, ERAP1, FAM149B1, FAM174C, FAM184A, FAM234B, FGF6, FNDC3A, FOLH1, FOXC2, FRAT1, FRAT2, FRY, FST, FUT6, FXYD3, FZD8, GABRA4, GABRG2,
GALNS, GAR1, GARRE1, GART, GGT1, GGTLC1, GIN1, GJA9, GJC2, GK, GLRA3, GP9, GSTA1, GUCY1B1, GUCY1B2, GUF1, GYPE, H1-5, H4C5, HAB1, HDAC2, HDAC6, HFE, HLA-C, HNF4G,
HOPX, HOXA10, HR, HS2ST1, HTATSF1, IGHA1, IL16, ITGA5, ITGA6, ITGB5, ITPR2, KAT8, KAZALD1, KAZN, KCNK1, KCNK5, KHNYN, KIF5C, LCN2, LOX, MBNL1, MLNR, NFIB, NPC1, NPM1,
NPRL3, NR0B1, NR1H2, NRL, OPCML, OXSR1, P4HTM, PAF1, PAFAH1B1, PCK2, POLR1C, PPFIBP2, PRCP, PRKY, PSME2, PTMA, PWP1, QKI, RAB3GAP2, RASA1, RBMS1, RPS6KA1, SLC25A46, SLC35A1, SMC1A,
SYK, TBC1D31, TCF3, TIMP2, TRIB3, UBE2C, UBQLN2, USP7, UTP14A, VAPB, ZNF813, ZNF821, ZNF83, ZNF862

Down-regulated or lower (214):
ABCA2, ACAA1, ACKR1, ADAT1, ADO, AIMP2, AJAP1, AKAP13, AKT1, ALAS1, ALDH8A1, ALPL, AMOT, ANAPC5, ANGEL2, ANPEP, ANXA11, AP3D1, APBB2, APOL5, APPBP2, ARHGEF16, ASB8, ATP5MJ, BATF,
BBX, BCLAF1, BIRC2, BLOC1S1, BRD3OS, BRINP3, BUB1, BZW1, C1orf159, C1orf56, CACNA1I, CALR, CALY, CAPNS1, CARMIL1, CASP2, CBFA2T2, CCZ1, CD52, CDC16, CDKL3, CEACAM5, CENPC, CEP131, CFAP410,
CFLAR, CHD3, CHRNA3, CHST5, CIZ1, CLSTN1, CLTA, CLTCL1, CNR1, COL11A1, COL16A1, COL19A1, COL6A1, CORO2B, CORT, COTL1, COX5A, COX7C, CPA1, CPA2, CPD, CRB1, CRYBB1, CTAGE11P, CYP2A6,
CYP2W1, CYP3A4, DBP, DBR1, DCK, DDX3X, DECR2, DHDDS, DHX9, DICER1, DIO3, DLGAP4, DNPH1, DOCK6, DPY19L2P2, DRAM1, DRP2, DSP, DTNA, DUSP26, DYNC2LI1, EFNB1, EID1, EIF3M, ELK4,
EMC8, EML3, EPAS1, EPS8L1, EPS8L2, ERAL1, ERG, EZR, FAM135A, FAM182B, FAM222B, FAM50A, FGFR4, FRMPD4, GABRR2, GAPDH, GDI2, GID8, GNAI3, GPRASP1, GRK6, GRN, GTF2A2, GTF2H3, GTF2I,
H2AZ2, H2BC8, H4C4, HAVCR1, HEPH, HFE, HINT1, HLF, HLTF, HSPH1, HTRA1, IDH3A, IDH3B, IDH3G, IDUA, IFT122, IGF2R, IGFALS, IGFBP1, ILRUN, KNG1, KNOP1, KPLCE, LAMB4, LDAH,
LILRA6, MACF1, MAN2B1, MAPKAPK2, MAPKAPK5-AS1, MELK, MNAT1, MOG, NAXD, NKAPD1, NOSIP, NOTCH1, NUP133, OR10J1, OSER1, P2RY14, P2RY2, PDLIM1, POP4, PPP1R14B, PRMT2IP, PRR16, PRR5, PTPRC, PUF60,
PXN, RADX, RBCK1, RBM15B, RECK, REEP4, RFX5, RITA1, RNPS1, RPL18, RREB1, RRP8, SBSPON, SLC35F2, SLC35F6, SLC5A6, SNHG20, SPDL1, SPINK2, SSBP2, STIMATE, SUB1, TCAF1, TENT4A, THAP11,
TIMCC, TOP2A, TP53BP1, TRIM2, TSKU, VCAN, YJU2, ZDHHC6, ZNF148, ZNF586, ZNF783, ZNF79, ZNHIT2, ZNHIT6
